# CRCGN016_MCF10A.WT.HP_24H:L16

Organism: Homo sapiens
Source: Harmonizome dataset Carcinogenome Chemical Perturbation Carcinogenicity Signatures
Set type: small molecule perturbation
Association: gene-small molecule perturbation associations by differential expression of gene following small molecule perturbation
Measurement: gene expression by L1000 assay

1,2-dichloropropane 99.3 um perturbation at 24 h in MCF10A.WT.HP (Carcinogenome)

Increased expression (10):
AMDHD2 AGL ZMIZ1 OLFML2B MCUR1 AGR2 IGHMBP2 SPA17 TTC12 COMP

Decreased expression (21):
DNAJA3, GDF15, HMG20B, ISOC1, CHMP4B, DHRS7, TIMP1, PAM16, HEATR1, KRT14, SGK1, TTC17, GLYR1, CACTIN, LMO3, MTERF3, HBE1, APBA3, HMOX2, S100A8, HTRA1
